# Almonertinib (hydrochloride)_NCI-H2122

Organism: Homo sapiens
Source: Harmonizome dataset Tahoe Therapeutics Tahoe 100M Perturbation Atlas
Set type: drug perturbation
Association: gene-drug perturbation associations by differential expression of gene following drug perturbation
Measurement: gene expression by RNA-seq

Almonertinib (hydrochloride) perturbation in NCI-H2122 cell line (Tahoe Therapeutics)

Increased expression (100):
FN1, ZC3HAV1, VIM, RSAD2, NAMPT, IFIH1, NR3C1, OASL, IFIT3, PDE10A, ISG15, IFIT2, MYO1E, HSP90AA1, ZNF292, ACSL3, CXCL8, ERC2, PLAUR, SRPK2, KMT2C, SAMD9, AGO3, CD55, MMAB,
MT2A, DDX60, RPLP1, PDE4D, PTK2, STK17A, B2M, INSIG1, RTN4, MAP4K4, RPS19, NKD1, TRIO, HIVEP2, CEMIP, GOLGA4, CD44, ROBO2, GBE1, FNDC3A, SRSF11, PELI1, WAPL, ESYT2, MBNL1,
LMAN1, ZEB1, DDIT4, EEF2, MCTP1, PLK2, OSBPL8, STAU1, KDM6A, GPC6, EIF4G2, RIGI, RPS6, USP9X, ZBTB20, MXD1, HNRNPU, AKAP13, RLF, KRT17, ZFAND3, GRB10, KIF5B, USP33, ANKHD1,
TMSB10, PGK1, CARD16, CALR, NFKBIA, MCL1, RPS12, MYCBP2, H3-3B, HNRNPA1, NCOR1, AK1, HSP90AB1, NCKAP1, LSM14A, PITPNC1, SPATS2L, PMAIP1, HSPH1, HIVEP3, SLC7A2, COPB1, PEAK1, PIBF1, PALM2AKAP2

Decreased expression (100):
- ATOSA (atos homolog A)
- LMO7 (LIM domain 7)
- SAMD4A (sterile alpha motif domain containing 4A)
- BACE2 (beta-secretase 2)
- LAMB3 (laminin subunit beta 3)
- AGAP1 (ArfGAP with GTPase domain, ankyrin repeat and PH domain 1)
- KATNBL1 (katanin regulatory subunit B1 like 1)
- PARD3 (par-3 family cell polarity regulator)
- EZR (ezrin)
- SQSTM1 (sequestosome 1)
- ATP2C2 (ATPase secretory pathway Ca2+ transporting 2)
- HMGA2 (high mobility group AT-hook 2)
- LIMCH1 (LIM and calponin homology domains 1)
- MACC1 (MET transcriptional regulator MACC1)
- P4HA1 (prolyl 4-hydroxylase subunit alpha 1)
- OGA (O-GlcNAcase)
- TJP1 (tight junction protein 1)
- PPP2R2C (protein phosphatase 2 regulatory subunit Bgamma)
- ARHGAP12 (Rho GTPase activating protein 12)
- SOS1 (SOS Ras/Rac guanine nucleotide exchange factor 1)
- ABHD17C (abhydrolase domain containing 17C, depalmitoylase)
- GULP1 (GULP PTB domain containing engulfment adaptor 1)
- LGALS3 (galectin 3)
- KANSL1 (KAT8 regulatory NSL complex subunit 1)
- ANXA2 (annexin A2)
- BPTF (bromodomain PHD finger transcription factor)
- IGF2 (insulin like growth factor 2)
- SEMA3C (semaphorin 3C)
- TXNRD1 (thioredoxin reductase 1)
- SVIL (supervillin)
- INPP4B (inositol polyphosphate-4-phosphatase type II B)
- MED13L (mediator complex subunit 13L)
- MBD5 (methyl-CpG binding domain protein 5)
- IGF1R (insulin like growth factor 1 receptor)
- CLMP (CXADR like cell adhesion molecule)
- CPEB4 (cytoplasmic polyadenylation element binding protein 4)
- MAN2A1 (mannosidase alpha class 2A member 1)
- PRKCA (protein kinase C alpha)
- TXNIP (thioredoxin interacting protein)
- CUX1 (cut like homeobox 1)
- RALGAPA2 (Ral GTPase activating protein catalytic subunit alpha 2)
- ASH1L (ASH1 like histone lysine methyltransferase)
- FOXP1 (forkhead box P1)
- FAM13A (family with sequence similarity 13 member A)
- CYP3A5 (cytochrome P450 family 3 subfamily A member 5)
- EEPD1 (endonuclease/exonuclease/phosphatase family domain containing 1)
- MTUS1 (microtubule associated scaffold protein 1)
- TBL1X (transducin beta like 1 X-linked)
- TNRC18 (trinucleotide repeat containing 18)
- MUC16 (mucin 16, cell surface associated)
- AHNAK (AHNAK nucleoprotein)
- USP34 (ubiquitin specific peptidase 34)
- ETV6 (ETS variant transcription factor 6)
- CCNI (cyclin I)
- NCOR2 (nuclear receptor corepressor 2)
- USP3 (ubiquitin specific peptidase 3)
- ATXN1 (ataxin 1)
- KDM5B (lysine demethylase 5B)
- NR1D2 (nuclear receptor subfamily 1 group D member 2)
- KRT7 (keratin 7)
- MAP3K20 (mitogen-activated protein kinase kinase kinase 20)
- MYO5C (myosin VC)
- BTG1 (BTG anti-proliferation factor 1)
- TULP4 (TUB like protein 4)
- CSGALNACT1 (chondroitin sulfate N-acetylgalactosaminyltransferase 1)
- NCOA2 (nuclear receptor coactivator 2)
- ITGB4 (integrin subunit beta 4)
- GPRC5A (G protein-coupled receptor class C group 5 member A)
- CAPN2 (calpain 2)
- TPD52 (tumor protein D52)
- ZC3H11A (zinc finger CCCH-type containing 11A)
- TCERG1 (transcription elongation regulator 1)
- TTC3 (tetratricopeptide repeat domain 3)
- SLC12A6 (solute carrier family 12 member 6)
- RAB1A (RAB1A, member RAS oncogene family)
- MTMR3 (myotubularin related protein 3)
- SIPA1L3 (signal induced proliferation associated 1 like 3)
- ELL2 (elongation factor for RNA polymerase II 2)
- PMEPA1 (prostate transmembrane protein, androgen induced 1)
- MAML3 (mastermind like transcriptional coactivator 3)
- KLF5 (KLF transcription factor 5)
- AKAP12 (A-kinase anchoring protein 12)
- ZNF609 (zinc finger protein 609)
- FTH1 (ferritin heavy chain 1)
- LOC112694756 (uncharaterized LOC112694756)
- ACTG1 (actin gamma 1)
- SIK3 (SIK family kinase 3)
- STXBP5 (syntaxin binding protein 5)
- TRPM7 (transient receptor potential cation channel subfamily M member 7)
- ZFAND6 (zinc finger AN1-type containing 6)
- KIAA1217 (KIAA1217)
- DAAM1 (dishevelled associated activator of morphogenesis 1)
- RBM47 (RNA binding motif protein 47)
- MEIS2 (Meis homeobox 2)
- TJP2 (tight junction protein 2)
- ERBIN (erbb2 interacting protein)
- FBXL20 (F-box and leucine rich repeat protein 20)
- ABHD3 (abhydrolase domain containing 3, phospholipase)
- ANKIB1 (ankyrin repeat and IBR domain containing 1)
- DDX1 (DEAD-box helicase 1)
